Gene set: Cortisone-Acetate
Species: Homo sapiens
Database: Enrichr library LINCS L1000 Chem Pert Consensus Sigs
Set type: genes differentially expressed after treatment with a drug or compound
Resource: https://maayanlab.cloud/sigcom-lincs/#/Download

Up-regulated or higher (248):
ABCD3, ACD, ADD3, ADH5, AGPAT2, AGR2, ALDH5A1, AMIGO2, ANGPT1, ANKMY2, ANO1, AOC1, APIP, APOLD1, ARHGAP15, ARHGEF6, ARID4B, ARL6IP1, ARMC1, ASCL1, ASPH, ATP6V1D, BATF, BST2, C1QA,
CA8, CADM1, CAMK2N1, CBFB, CCN1, CCNA2, CCNC, CCNE2, CCP110, CD52, CD96, CDC25A, CDC45, CDKN1B, CDV3, CEP55, CGA, CHD7, CHMP4A, CKS2, CLU, COL1A2, COPS5, COTL1, CREBL2,
CRIP2, CSPP1, CSRP2, CST1, CST4, CTSC, CTSS, CX3CL1, CXCL10, CXCL11, CXCL12, CXCL13, CXCL14, CXCL9, CYBA, DCBLD2, DDAH1, DEFB1, DENND1B, DHFR, DHRS2, DLC1, DNAJA1, DNAJA3, DYNC1I2,
E2F5, EEIG1, EFHD1, EIF1AX, EIF2S1, ENPP2, ENY2, EPAS1, EPCAM, ERAP2, ERGIC2, EVI2A, EXO1, EXOC5, EXOSC4, FAM107A, FAR2, FASTKD3, FGF1, FJX1, FKBP5, FOXG1, FRMD4A, FSD1, FYB1,
FZD6, GINS2, GOLT1B, GPR37, GPRC5B, GSN, GSTM3, GTF2I, GTSE1, HACD3, HAT1, HEY1, HILPDA, HIP1R, HOXB7, HSDL2, HSPA8, HSPD1, IFI27, IFIT1, IKZF1, IL2RG, IL6ST, ISOC1, ITGAE,
ITPKB, KLK12, LCP1, LDHB, LGALS3BP, LIG1, LMO3, LRP4, LSM3, LSM5, LSM8, LY6E, LY75, LYPLA1, MCAT, MCOLN1, ME2, MKI67, MMP12, MNAT1, MRPL12, MRPL13, MRPL15, MRPL39, MRPS2,
MRPS28, MRPS33, MYBL1, NFU1, NKX2-1, NKX2-2, NME1, NOC3L, NOLC1, NPTX1, NPY1R, NR2F1, NR2F6, NUDT21, NUP210, P2RX5, PAEP, PAF1, PAQR4, PCDH9, PCTP, PDE2A, PDK4, PFKFB3, PFKL,
PHLDA1, PIN4, PLAAT3, PLAAT4, PLK1, PLPP2, PNN, PODXL, POLR2K, POLR3K, PPIF, PRKAR2B, PRKCQ, PTPRCAP, PURA, PVALB, PWP2, RAC2, RBBP4, RBM34, RIDA, RPS27L, RRS1, RSAD2, SCUBE2,
SDC4, SDS, SELENOW, SERPINA5, SET, SH2D1A, SHB, SLC12A2, SLC20A1, SLC27A2, SMAD6, SMARCD3, SMURF2, SNRNP25, SPC25, SPRY2, SRSF1, STK17A, STUB1, TAF9B, TESC, TEX30, TF, TFPI2, TGFBR2,
TM9SF3, TMED5, TOB1, TOR1A, TOX, TPBG, TPD52, TRIP13, TRPS1, TSEN2, TSPAN13, U2AF1, UBE2S, UBR5, UQCRH, WFDC1, WNT5A, WNT5B, XPO7, ZBTB18, ZBTB20, ZDHHC11, ZDHHC6

Down-regulated or lower (245):
ABHD4, ABLIM1, ACKR3, ACSL1, ACTA1, ACTC1, ADA, AGT, AHNAK, AHNAK2, AKAP12, AKR1B10, AKR1C2, AKR1C3, ALDH1A1, ALDH2, ALDH3A1, ANG, AOX1, AP2M1, APOA1, AQP3, ARMCX1, ASPN, ATP2A2,
ATP2B1, ATXN1, AZU1, BABAM2, CALML5, CCL20, CCNB1IP1, CD14, CD36, CD93, CD99, CDH13, CDK19, CDK6, CHRDL1, CKAP4, CLIC4, COL14A1, COL6A3, COMP, COPS7A, COXFA4L2, CPE, CRABP2, CRISPLD2,
CSGALNACT1, CSTA, CTSK, CUX1, CYB5A, CYP1A1, CYP1B1, CYP51A1, DCLK1, DCN, DCTN2, DDIT4, DDX3Y, DENND5A, DHRS3, DICER1, DOK5, DSC3, DSG3, DSP, DVL3, EGFL6, EIF1AY, ELANE, ELOVL5,
ELP1, EMP1, EMX2, EPHB4, F13A1, FABP4, FAM114A1, FCER1G, FDPS, FHL1, FIS1, FKBP11, FLOT1, FMOD, FN1, FOSL2, FOXN3, FXYD6, GAS1, GLRX, GPR87, GSDME, GSTA1, GSTA4, GULP1,
HBB, HERPUD1, HMGCS1, HMOX1, IFITM2, IFITM3, IL1RN, IL6R, IMPA2, INHBA, IRF6, ITGA5, ITGAM, ITGB2, KCNN2, KDM5D, KLF10, KLHDC2, KRT13, KRT14, KRT16, KRT5, KRT6A, KRT6B, KYNU,
LDOC1, LMCD1, LPAR6, LPP, LTA4H, LTF, LXN, LY6D, LYPD3, LYZ, MAGED1, MAN2A1, MAOA, MAPK6, MFAP5, MICAL2, MLF1, MMP13, MPZL2, MSMO1, MSRB2, MTMR11, NAP1L3, NCF2, NEFM,
NFIL3, NINJ1, NMT2, NOTCH3, NRP1, NUPR1, NXT2, OLFML2B, ORM1, OSR2, OXA1L, PCK2, PCSK5, PEG3, PENK, PIR, PLAC8, PLPP1, PLXNC1, PMP22, PNOC, PPP1R15A, PRTN3, PRUNE2, PSMD2,
R3HDM2, RBM47, RNASE2, RPS4Y1, RTN1, RYR1, S100A12, S100A14, S100A2, S100A7, S100A8, S100A9, SCG2, SCGB1D2, SEC24D, SEC31A, SELENBP1, SELENOP, SERINC5, SERPINB2, SERPINB3, SERPINB4, SERPINB5, SERPINF1, SERTAD2,
SFN, SFRP4, SIDT2, SLC16A1, SLC2A1, SLC7A1, SLC7A11, SLC7A7, SNAI2, SOBP, SORBS2, SPARCL1, SPG21, SPON2, SPRR1B, SQLE, SRC, SRPRA, STMN2, STON1, STX1A, SVIL, TGFBI, TGM2, TLK2,
TLR4, TM4SF1, TMEM45A, TMSB15A, TNC, TNFAIP6, TNFRSF21, TNFSF10, TNS1, TP63, TPPP3, TSC22D3, UNC119B, USP13, VAMP1, VCAN, VSNL1, WDR7, WSB2, YBX3
